CPC004 HCC515 24H-venlafaxine hcl-10.0
Homo sapiens, Enrichr library LINCS L1000 Chem Pert

Set type: genes differentially expressed after treatment with a drug or compound
Resource: https://clue.io/

Up-regulated or higher (58):
ADRA1A, ASB4, C1QA, C1QB, CASD1, CCDC30, CCKAR, CEP76, CFLAR, CHML, CPSF4, CRBN, CREB1, DPF2, DUT, EPS8L1, FAM234B, FKBP1A, GINS3, GRIK1, HIC2, IDUA, IL16, IL6ST, INF2,
ING1, INTS9, IPO7, ITGA2, KAZN, KNG1, LEPR, LILRA5, LOC100508797, LOC145678, MACF1, MYCBP2, NEU2, NFIB, NFYA, ORC1, OSM, PCBD1, PGAM1, PPP1R7, PRDM2, PRPF40A, PTPRC, RGS9, RPS6KB1,
SPICE1, STUM, TALDO1, TANC2, TBC1D1, TCTN1, WASHC3, YME1L1

Down-regulated or lower (58):
ESRP2, POU5F1P4, CA14, KNOP1, BABAM2, CCDC33, AK2, BNC2, SPR, COMT, ARFRP1, DPYD, F11R, GATA3, ANKRD12, CXCR3, CPNE6, GYG2, COPE, FOS, EHD3, ADCY2, ARL2BP, CASKIN2, CYP2A6,
DPT, PPIG, NTRK2, TNFRSF4, AGK, EHMT1, EVX1, BEX4, GRM1, CD33, FLOT1, FAM163A, EP300, IDH2, GPRASP3, RETREG2, DSCR4, CACNB1, RAD9A, CLN3, COCH, DENND3, DDX27, FOXP3, GNA15,
NET1, GATD3, CD47, CD81, CAPRIN1, TEFM, PPP1R17, HSD17B12
